# Nfia Deficiency mouse GSE4623 sample 667

Organism: Mus musculus
Source: Enrichr library Gene Perturbations from GEO
Set type: genes differentially expressed after knockdown, knockout, mutation or overexpression of the named gene
Resource: http://www.ncbi.nlm.nih.gov/geo/

Up-regulated or higher (255):
Rpl3, Hmgn2-ps1, Pgrmc1, Cirbp, Ubl5, Srsf2, Alg2, Dpysl3, U2af1, Apcdd1, Basp1, Ewsr1, Snrpd2, Pfn2, Rac1, Rpl10a, Pafah1b1, Stx1a, Nnat, Rpl34, Atxn10, Rps19, Snrpg, Stmn2, Psd,
Maged2, Snca, Cct4, Stmn4, H2ac6, Ssx2ip, Gm11847, Nras, Tuba1b, Gnb2, Gap43, Tmsb10, H3f3b, Psmb3, Rpl5, Reep1, Cd24a, 2610042L04Rik, Prmt1, Rpl18, Tuba1a, Tubb5, Gm6570, Sec61g, Pdha1,
Marcks, Slc7a5, Cops6, Ptprs, Ly6h, Rbbp7, Ndufa7, Cadm1, Tubb3, Wdr13, Rps4x, Rps24, Rps26, Ncam1, Ndn, Rps27a, Glo1, Dynll1, Pja1, Spp1, Rps23, Gm10221, Nucleolin, Hbb-b1, Atp5if1,
Col1a2, Arf4, Meg3, Sox4, Hsbp1, Col1a1, Dnaaf10, Tpgs2, Snx4, Bzw2, Rpl19, Xpr1, Nfib, Rps3a1, Actb, Crmp1, Psma6, Gm2897, Arpc3, Ctnnb1, Jpt1, Rplp0, Selenoh, Plk2, Laptm4a,
Srsf6, Rps27rt, Hint1, Rpl37a, Pea15a, Selenot, Sec61b, Slc1a4, Dscaml1, Ssbp2, Tubb3-ps1, Ptma, Fabp7, Rps28, Erh, Sox2, Sec61a2, Snu13, Rpsa-ps10, Aqp4, Ranbp1, Ccn3, Cd200, Anapc5, Rps10,
Park7, Pabpc1, Rpl27a, Macf1, Tubb2a, Hnrnpa2b1, Rps5, Rpl7, Thra, Gm15772, Ppp2r5c, Cyp2a5, Fabp5, Ybx1, Wdr6, Banf1, Ddx39b, Psmb6, Rps11, Hap1, Nicol1, Mrpl52, Npm1, Rpl8, Ftl1-ps2,
Akr1a1, Rplp1, Rpl27a-ps4, Rpl41, Sox11, Cnn3, Calm3, Ran, Igfbp2, Trim28, Rpl7a, Hk1, Sumo3, Rpl10, Deaf1, Hmgn1, Hmgb3, Smarcc1, Rpl36, Eid1, H2az2, Rps18-ps6, Dstn, Dnaja1, Rps7,
St6galnac5, Gng3, S100a6, Rps15a, Txn1, Rnf5, Ppib, D430019H16Rik, Pkia, Pisd, Nsg2, Flot1, Ctnnd2, Vbp1, Gng5, Agrn, Mef2c, Uchl1, Atp6v1g1, Sh3bgrl, Rps3, Gm11353, Slc4a3, Ptms, Rpl21,
Copa, B4galt2, Tpt1, Rpl37, Marchf6, Mllt11, Dcx, Ldha, Marcksl1, Gh, Tmsb4x, Arf1, Rack1, Dlx1, Rps6, Rps2, S100a13, Rbm3, Stmn1, Erdr1x, Cdk4, Actg1, Rpl13, Septin9, Morf4l2,
Pdcd4, Ptprz1, Maged1, Snrpe, Islr, Cpne6, Arpc2, Btf3, H19, Tcf4, Rpl23a, Mapt, Rpl6, Pcbp1, Ptgds, Ndufb6, Rpl28, Ppp1r14b, Eef1a1, Ppp2r2b, Tuba1c, Ppp2r1a, Ehmt2, Gnai3, Dbi,
Sar1a, Pcdha2, Slc3a2, Rps16-ps2, Camk2b

Down-regulated or lower (345):
Clk1 Rab5if Abhd8 Bbln Eln Ndufs2 Tmem176b Laptm4b Pla2g7 Gm9222 Aco2 Igdcc3 Ugt8a Ttr Fkbp2 Zc3h3 Gsn Aldoa Ly6c1 Tmem259 Bcar1 Hcn2 Atp9a Tagln3 Serpina3n
Ndrg1 Pfkm H1f0 Lcat Nomo1 Ociad1 Nefh Syp Ncdn Cbln1 Prepl Sprr2i Gpd1 Hsph1 Ca8 Ahcyl1 Mid1ip1 Krr1 Gapdh Hba-a1 Ngef Eif4a2 Rogdi Ywhaz Atp1b2
Pcdha12 Sh3bp1 Zfp94 Ptprn Prkar1b Mpp3 Neurod1 Pgm2 Myh14 Atp6v1e1 Plp1 P4hb Rsrp1 Pde1b Mag Napa Rhog Thy1 Hsp90ab1 Ifitm10 Tsc22d4 Tle5 Spock2 Htra1 Ank3
Cplx1 Ddr1 Scn1b Rnasek Mal Pcbp4 Rnf208 Kcna1 Ctsd Aatk Gfap Eef1a2 Fgf1 Rab6a Ube2l3 Chgb Myl12b Cfl1 Fth1 Rnf13 Calb2 Gpr37l1 Add1 Anxa5 Snrp1c-ps2
Dnm1 Socs5 Foxo4 Ank1 Rnf10 Cx3cl1 Hadhb Syngr1 Clic4 Sult4a1 Bcat1 Isca1 Entpd2 Vsnl1 Hopx Rxrb Chchd10 Cox6a1 Clptm1 Tspyl4 Snrpb Agpat5 Tpi1 Josd2 Pnkd
Mt1 Gm4983 Atp6v1a Snap25 En2 Dynll2 Tef Sprr2j-ps Lpar1 Nudcd3 Krtap5-1 Bin1 Reep5 Atp1a2 Apod Zfp385a Inpp5a Agt Itih3 Pgam1 Slc32a1 Pltp Olfm1 Igsf8 GM19558
Pacsin1 Bsg Prdx6b Ndrg2 Mt2 Alas2 Micos10 Atp6v1d Klf9 Gaa Pip5k1c Glrb Nefm Abca2 Ilrun Lrp1 Rgs8 Git1 Kcnk1 Ppp3r1 Rap1gap Gabrg2 Rnd2 Nell2 Nsf
Gabbr1 Fxyd1 Cited2 Hr Ndufc1 Calb1 Tomm34 Itm2c Ppp3ca Map1lc3a Slc12a2 Specc1 Syn2 Cyfip2 Cd81 Scg2 Ndufb5 Pcp4 Uqcrq Sprr2e Kcnab2 Lamp1 Sparcl1 Sprr1b Slc6a9
Tubb4a Pvalb Adgrl1 Cldn11 Stxbp1 Fkbp1a Cbx6 Mog Mbp Nfe2l1 Nefl Retreg2 Ghitm Ypel3 Snrk Itm2b Nptx1 Pcsk1n Rmnd5a Tspan7 Ltbp4 H2bc4 Cst3 Cyc1 Sf3a2
Pcyt2 Penk Sparc Jund Mtss2 Prnp Map1lc3b Dbndd2 Abhd16a Atxn7l3b Scd2 Cck Ramp1 Sirt2 Pkm Ywhah Adarb1 Grina Ckb Ndrg4 Sox10 Akt2 Dennd5a Mxd4 Prkaca
Septin4 Ccndbp1 Prkcd Arhgef25 Vamp2 Gja1 Dusp1 Gabra6 Grin1 Ap1s1 Hbb-b2 Polr2a Lats2 Ache App Elovl5 St3gal5 Ubl3 Mfge8 Scn1a Gm3724 Mybpc3 Hgs Scd1 S100b
Klc2 Gnas Cox7c Jph3 Rtn4 Gabra1 Slc22a17 Rhob Pygm Inpp4a Csrp1 Qdpr Syt1 Sncb Apoe Syt2 Ubb Cox7a2 Pnpla2 Krt86 Tmeff2 Vamp1 Tradd Spop Psap
Rnf112 Clu Btbd3 Samd4b Tuba4a Ntsr2 Hsp90aa1 Hpcal1 Aldh1a1 Scrg1 Septin7 Mt3 Syt11 Gltp Atp6v0c GM20341 Ca2 Nrep Fkbp8 Selplg Hpca Aldoc Atp5c1-ps Gad1 Dio2
Plk3 Ina Dvl1 Eno2 Ndufs5 Gstm5 Itpr1 Stard10 Wbp2 Gamt Nptn Enpp2 Cpe Mobp Trp53inp2 Bcan Zic1 Cd9 Hba-a2 Nckap1

Study: GSE4623
